Organism: Homo sapiens
Source: Enrichr library LINCS L1000 Chem Pert Consensus Sigs
Set type: genes differentially expressed after treatment with a drug or compound
Resource: https://maayanlab.cloud/sigcom-lincs/#/Download

Up-regulated or higher (246):
MAGEA6, CXCL9, CDCA4, TIMCC, TJP2, EXOSC4, A2M, PARPBP, ODAM, FABP4, KLK11, COL4A6, MT1E, VWF, MGP, IFI27, RGS1, DNMBP, SPIB, REG3A, SLC19A2, SOX17, TES, PBK, RUVBL1,
GPNMB, CD38, FOLR1, PLAT, LGALS3BP, PDGFRL, AIMP2, MDFIC, TSPAN6, MAGEA3, TNXB, RRBP1, MAGEA4, CCP110, TFPI, MRPS16, ADIPOQ, ESR1, KRT18, GMPR, SLC25A32, FKBP5, PARP2, LDOC1, POU2AF1,
PMP22, GNAS, TRIM36, BMI1, IRF4, DNAJA3, STC1, GPRC5A, ALDH1A3, IFI44L, KCNK3, COX17, LAMP3, SFTPB, EPN2, PLN, CASP10, IKZF1, ACP5, CD40, WFS1, KAZN, PRDX4, CXCL10, POLD2,
SVIL, PDLIM5, NPY1R, MAT2A, JCHAIN, CHMP4A, LAPTM4B, LYN, TNFRSF17, PVALB, C1QB, DPT, ANXA3, NFIB, ASCL1, ELF5, GPX3, NKX2-1, TCL1A, NR4A1, ADD1, ANXA11, DHRS2, MTUS1, RBPMS,
RSAD2, CRABP1, EPCAM, PFN2, MTERF3, ACKR1, ISG15, TSPAN13, MCOLN1, PLA2G2A, COL4A5, ABHD11, RMI1, DPP4, PDZRN3, TOP1, SPARCL1, COQ8A, ITPR3, SRPX, PDLIM3, MUC16, CYCS, SSR4, OLFM4,
PRMT1, APIP, TACC2, PER3, AKT3, POLR3G, CLEC3B, RPIA, DES, MX1, DDAH1, MAGEA12, CLDN4, B4GALT6, ZBED2, MEIS2, MYH11, SOD3, GLS, PSMD10, PNOC, SFTPA2, FZD6, PEG10, MSH2,
CD7, IGF2BP3, MFAP4, CXCL14, GLO1, CLGN, NSDHL, PIM2, RUVBL2, KRT7, CLDN3, ST6GALNAC5, GEM, C1QA, CISD1, TNS1, TNFSF4, CRIP2, TTF2, PLIN1, ADGRF5, EMP2, FBXO11, SLC75A1, PLAC8,
RNF144A, FUT8, SGCE, SCGB1A1, PAQR3, CCL19, KLK7, PCOLCE2, SLC24A3, CCL8, PCP4, CCN1, SPRY1, SLC26A3, HSPB8, SLIT2, PALMD, HERC5, ABCA3, CLIC5, HSD17B6, CD70, HACD3, CAV1, PROM1,
SYNM, WT1, P2RX5, NBL1, SLC39A4, SELENOW, COPB2, CNN1, MZB1, STAT5B, WEE1, CCNB2, AOC3, RNASE1, ITIH5, GNG11, ACTG2, FHL1, THBD, RTN1, AIM2, MLF1, KLK5, RPA3, SGCG,
GATA3, EHD2, SCEL, VEGFD, TRIP10, TSPAN4, SCUBE2, ADH1B, NEUROD1, ELOVL6, DNAAF5, NDUFAF3, MT2A, LRIG1, ADIRF, SCN3A, SHOX2, DST, MFAP5, SLPI, IFIT1

Down-regulated or lower (246):
GLRX EIF3I GPM6B DLD ZC3H12A PYCARD TNFRSF11B ANXA5 GRB7 S100A8 BTG1 SH3BGRL ZNF394 LSM5 HIP1 ZNF277 SPINK2 TCN1 ANXA1 MID1IP1 IVNS1ABP WSB2 SCPEP1 CLC TPM4
AKR1B10 MMP9 THBS2 CALML3 ATP8B1 SNRPE OSBPL1A SLC16A4 PLEKHA5 FADS3 CTSZ RBMX KRT6A FADS2 CIAO3 ENPP2 PDGFC SCD ZNF395 DNMT1 GGH PIP4K2C ERBIN ACTN1 S100A9
AUTS2 CTSG CAPN2 MPO HSPA5 KRT5 ITGA6 GABARAPL1 F13A1 KIT CYP27B1 STC2 SERPINB4 TMEM63A MAP7 PLA2G15 TCF4 S100A7 NPTX2 NPIPB3 COXFA4L2 OPN3 PRAME CST1 HAL
PPP6C SH3BGRL3 ALOX5AP IPO13 RAPGEF4 VCAN GJA1 CYTL1 NRGN HDDC2 GSR CSTB AZGP1 P4HB SUCLG2 TMEM123 RALB ELANE EIF2S3 CTSW SERPINE2 ARF3 COG5 CYFIP1 C1RL
TBL1XR1 RGS19 NPM1 S100A2 CPA3 GPC1 BPHL ITGA5 COL5A2 PCCA PCTP CPD YBX3 CD52 RNF11 MS4A3 LYZ MKNK1 CLIC4 IL17RA ITGAV RAPGEF2 RIPK1 PRG2 GCLM
PIK3CA CHI3L1 ENC1 LASP1 LBP PPP3CA IER5 ACSL1 SET AKIRIN1 VEGFA MCUB ZMAT3 PAPSS1 FGB COG2 PGD DKK1 RIOK3 RPS4Y1 NRP1 CDC42SE1 S100A10 PSAT1 ZZZ3
TRIM16 KLF3 SPAG9 TP53I3 RHOB ANXA10 EEF1AKMT3 ITGAM ZNF281 ADAM28 CRKL CEMIP GLTP CHN1 RNASE2 SLC2A3 CD164 MAP3K5 THY1 AZU1 CXCL8 MAP4K4 S100P LMO4 SPRED2
ORM1 LRP10 AGT YWHAB PABPC4 SH3YL1 PERP MICALL1 SLC38A2 HDHD5 SCAF11 IFNGR1 TSPO ERAP2 DSE NFKB2 DBI SPINK1 NR2F6 CA2 SERPINI1 CX3CR1 ETNPPL TPST2 ABCC3
GNAI1 TMEM45A CDK4 PIP4K2B HIRA CRK TRIM22 ASPH SERPINB5 LDHB FGG ZNF44 ZNF652 ZBTB1 RGCC ZKSCAN1 TSPAN31 DDIT3 FTH1 JMJD6 TMEM204 LMO2 CSTA ITPKB STEAP3
SOD2 STX1A MAPK1 VNN1 PPOX FST COL3A1 MED24 PAQR6 LEFTY1 CHAC1 GMFG RBM34 CLEC11A SPATA20 GLIPR1 CP TPD52L1 TMPRSS4 SAMHD1 AK5

Gene list: SA-85764
